Set: GSE120612 4 V 0 ETOPOSIDE HUMAN
Species: Homo sapiens
Database: Enrichr library RummaGEO DrugPerturbations 2025
Study: GSE120612
Set type: genes differentially expressed after treatment with a drug or compound
Resource: https://rummageo.com/

Up-regulated or higher (1065):
RPS10, CCNL1, CLIP2, FBXO10, ARSD, S100A9, NXF1, SYNE3, SERTAD2, PIGS, CPNE2, SLPI, SETD7, PPIA, UTY, PLXNB2, LIMK1, NHSL1, PNPO, RRS1, MAP3K3, PRPF31, E2F7, CTIF, NME1,
RPS18, PHB2, PEX26, GFOD1, UBB, COL9A3, PARP15, JAK3, BAG1, MIGA2, NAGLU, SYK, ANXA4, ARK2C, ADGRE5, MRPS2, HLA-C, TENM4, PCDHGC3, NSG1, NFKBIA, CYB5A, DUS3L, TSR1, FDXR,
TNIP2, DENND5B, FPGS, DNAJC11, TNFRSF10B, LONP1, TIMM21, MAP3K8, SS18, GNB4, PRMT5, DYNC1H1, NOP56, OTUB1, SMARCA2, RPS15A, KCNN4, STARD9, PRNP, HLA-DQA1, SCYL1, SCRIB, TTC17, SRSF8, SLC17A9,
HBEGF, ACAD11, COPA, CD83, TMPRSS4, RSL24D1, TRAF3IP2, KCNK6, NOL8, DAAM1, TCF25, MYO18B, HLA-DQB2, RPL7A, EIF4H, ATP10D, LFNG, KCNQ5, NFKBIB, HECTD3, SUN1, S100A1, NDUFS6, PDCD11, ALOX5,
SPRY1, TRPM2, HLA-DRB4, MKNK2, TM9SF4, STC2, RPLP1, EIF2B5, ALDH16A1, ZNF836, GPR176, FKBP5, ZFTA, PMAIP1, ZNF608, ARRDC4, VPS13B, CRACD, MMP12, P4HB, ARL11, RNF135, STAT6, BTN2A2, SLC39A14,
RPS27L, NEURL1B, GNL3, LCAT, RPS9, EEF1B2, RPS6, NDUFAF8, EIF1, E2F2, ARID5A, GGA1, TSC1, AEBP1, TRIB1, PHYH, RPL21, RABGGTA, IGLL1, IRF7, GPRIN1, IMPDH2, NTN1, RPS24, NOAZFP,
NDUFS3, UNC119, HMHB1, PABPC4, ANAPC5, REPS1, POLM, MCTP2, TRAF3, KREMEN2, ACO2, MCAM, CCDC124, TTC27, RRP1B, EIF2AK3, GBE1, NSMF, PSMA6, NUP93, ULBP3, HERPUD1, MAP2K3, DHX32, PPP2R3B,
HSPA5, NFKB1, CCDC187, NFKBIZ, MRPL12, ATF5, ANKRD33B, GYS1, PDGFA, ARL4D, RPL36A, LGALS3BP, RHOB, ATP1A4, GPX1, KLC1, ZSWIM6, COLGALT1, TRANK1, TRAFD1, LGR6, INO80C, RPS3A, FAM107B, CRELD2,
SLC66A2, ACER2, ZNF385A, ATG16L2, RPS27, SORD, PRKCD, GATM, CHCHD2, PPDPF, NOC4L, ENTR1, TNFRSF10A, RFTN1, SIRAL2, RAPGEF5, SRSF5, GINS4, PWWP2A, CHKB, ID4, DENND4A, SLC37A4, MRPS6, ZC3H7B,
C11orf24, PLXNA3, CIITA, PRDX1, PHB1, CROCC, INKA2, BCL6, PRKX, HARS1, ARHGEF40, POU2AF1, PTMA, ARVCF, EEF1D, DUSP16, APOL3, PLEKHO2, PIM2, CYP51A1, RTCB, NDUFV3, HEXIM1, UNK, FAIM,
SERTAD1, THOC6, MYO5C, ZCCHC7, CORO7-PAM16, BTN3A3, CPNE7, PSME2, ZNF253, SLC25A3, SLFN11, LRIG1, MRPL49, NFKB2, GALT, WWC3, UAP1, BRPF3, JUP, TRIP10, TTYH2, TP53INP2, SEPTIN8, NOC2L, PELP1,
HNRNPA1, TRIM32, RPS12, EFNB2, IKBIP, EIF3L, CASP7, NIBAN3, RRP12, EHMT1, TYK2, BIRC6, CD163L1, TEAD4, MCM3, TBCC, PHACTR1, XYLT1, MAP1B, ATF7IP, PIK3AP1, RPS4Y1, GRN, AHCY, MCCC2,
RND1, PTCH1, GP5, NADSYN1, CBR1, CNBP, MSTO1, ISOC2, MARK1, TACR1, HERC2, HPS4, ERG, APOBEC3G, URB1, TEPSIN, ID3, CSRP1, SMTN, SARS2, LRP10, PPIF, TAPBP, CS, COG4,
KIF13A, CTNNB1, DGCR2, NIN, POLR1A, FOS, AFDN, NEO1, BRD1, WDR73, SLC25A13, SDHA, ZHX2, RETSAT, SEC14L3, SLC25A5, FAM117A, CCDC69, NOP53, RPL39, DOK3, UXS1, IRF1, RPL37, TAFA5,
ATF3, POU2F2, MACO1, GLYR1, ZNF79, RPL6, ASCC3, REXO4, CXXC5, POLR3A, MIOS, FOXL1, QDPR, AGRN, SDF2L1, GCA, MRTO4, ATRIP, VDAC1, GTPBP6, GUCY1A1, TOP1MT, SNX2, TMCC3, SLC7A8,
CHD6, RPL17-C18orf32, KCTD17, UTP4, SCAF1, MZB1, RPS6KL1, SNRPD2, NECTIN4, MMP14, PDIA6, ARRB1, UBQLN4, NEK6, CYRIA, NUDCD3, HSP90B1, EIF4A3, APOBEC3F, LRRC15, ATP5F1A, RPL35A, ARL17B, BCAR3, PIM3,
DCP1B, ASAP3, QARS1, CCDC157, TRIP6, RPS20, GEMIN5, RPS8, EPHA2, IRX1, IFITM2, HSP90AA1, GALK1, HLA-F, MEGF8, COL5A1, ATAD3A, ABCF2, MAN2C1, CCT3, SERPINE1, UBE2G2, AMMECR1, SLAIN1, TKT,
TGIF2, TICRR, UBXN1, WDR59, GLUL, HSPA9, BCL2L11, SLC25A21, GIGYF1, TTLL12, RCSD1, RCC1, TRIM5, IRAG2, ERO1B, TRIAP1, HCLS1, PPP1R15A, JMJD4, EPB41, ICOSLG, IRF4, NFIX, EGR1, MLH3,
SPATA13, RNF19B, NYNRIN, RPL12, TRAP1, FBXL6, PLK3, ZNF704, MDM2, ZNFX1, RPL15, ITPA, DNAJB11, EIF3B, VIM, VARS1, GRIN2C, RPS6KA1, ARHGAP4, MSGN1, RPL7, MXD1, PPY, WDR18, ICAM1,
NOLC1, SIN3A, NNT, SEC23B, B2M, HERC5, HLA-A, TOB2, SRSF6, CCNI, HSPA1B, TSPYL2, SPTBN2, HLA-E, VCP, MEX3C, TLE4, TMEM214, TFEB, PARP10, EPHB4, VCL, DDX49, PINX1, YTHDC1,
ABHD3, LIF, ADCY6, PDIA3, TIMP2, NPIPB3, LRRK1, TRIM38, IER2, TRABD, TIMM44, MED15, ID2, RUBCNL, RPL22L1, WDR74, TRAF1, PPM1D, LAPTM5, TXNDC11, GTF2I, ZNF544, NOL6, C14orf132, SMC1A,
SZT2, ZBTB39, PEBP1, LRRC7, SFXN4, UBC, NCOA3, ENC1, XBP1, AFF1, DNMT3B, FTL, PLEKHG4B, RFX5, SCAMP3, CD19, FKBP11, DUSP12, DNMT1, PFAS, PPFIA4, TIFA, SLC38A5, HIVEP3, ZFP69,
H3-3B, RASL10B, FOXO1, ADAM15, SEC14L2, D2HGDH, ZNF485, CKAP4, FAAP100, ARMCX5, IER3, MCM7, POLR2F, PA2G4, CACNA2D3, AARS2, CASZ1, TRAF4, CD9, CYP4F2, WSB1, EI24, SLC25A37, FOXO6, ZC3H12A,
CD69, NOP14, ADNP2, PRKAB1, SMOC2, ABCG2, PUS7, APRT, PIK3R4, LIMD2, DTX4, BZW2, ZFP36L1, GNL2, TREML1, CCDC154, CLSTN1, HLA-DRB1, RCC2, IFRD2, PEAK1, AKAP17A, MEF2D, COQ8A, CYFIP1,
MEF2C, CCDC50, THADA, RNF141, MCF2L2, MTO1, CSRP2, RPL27, ABCB9, NUDT9, GRPEL1, RPS4X, LENG9, RPP25L, EIF4A2, ZBED1, LITAF, SLC25A6, DECR2, AK4, DDIT4L, RUFY1, MANF, SUSD6, GADD45A,
HEG1, BTG2, RPS14, MTHFSD, TP53, RNASEH2A, ANKRA2, VLDLR, PHLDA3, UBR4, PRPF4, CDIP1, HLA-DMB, GNA11, SON, ORAI3, PARP4, SLC25A4, RSRC2, MYO18A, TPT1, KDM6B, AHDC1, BLNK, SORBS1,
N4BP3, INAFM2, EVC2, BCORL1, STRBP, QTRT1, POLE, NCSTN, TTC7A, RPS29, NUDT16, CCT5, CHD7, SAP30BP, NADK, CDK4, IL7R, DOCK10, RTL10, DDX5, MAN2B1, C3orf52, NFX1, UMODL1, KDM3B,
GPATCH2L, ZNF692, TUBB2A, LY86, RPL27A, MARVELD1, RASA4, IRS2, SCARB1, AFMID, SLC12A9, OAT, SLC29A1, TAGLN2, KDM5C, POLH, SIDT1, SIMC1, ANKMY1, NUP188, EHBP1L1, ZNF618, ZBTB48, CCL4L2, TRIM44,
NR4A1, VWCE, LCN6, GNA15, PLAU, APOBEC3C, FOSB, PPM1F, ESAM, GGA2, ARFGAP2, RPS5, ATAD3B, CCT2, PHLDA1, ZNF185, PRKCZ, BAZ1A, RPL23A, GAMT, RIMS3, RPL37A, HSPA8, NEIL2, EHD4,
EIF3D, PFKM, RPL4, B4GALT1, SFXN5, CIC, DDX51, PIGU, NPM1, LYL1, WDFY4, QSOX2, RNF122, LTA4H, TNFSF4, CDC6, HNRNPK, ZFP36, TNPO2, PSME1, CANX, STK10, ACOT9, SOX7, ZNF687,
HLA-DRB3, GLRX, ASXL2, E2F1, MRRF, CPAMD8, EIF4B, DUSP6, PLEK, PPIB, SYMPK, CSPG4, SRP68, PCBP4, RAB34, METTL3, SNTB1, ZNF629, MRPL41, CHST15, TRUB2, MTHFD1L, RPS28, TAF4B, SERPINH1,
NME2, JADE3, TNFRSF10D, PSMD3, GNG7, C11orf96, SKIC3, CTU2, RPS27A, RUSC1, KLHL6, HIVEP2, PODXL, RPS17, ZC3H7A, ADARB2, MYLK, COLEC11, PTGES2, LAP3, SART3, PPP1R15B, DRAM1, UBE2J1, EEFSEC,
FBXW4, RPL30, NPY, ALDH4A1, ASAP1, MTG1, SLC35B1, DGKD, PTPRE, IFI30, PCDHA4, FBLN7, TRIM22, SESN2, CD70, DHX33, MCU, PKN3, CCDC9, UNC93B1, NFKBID, CD33, UTRN, PHPT1, IL21R,
KANK3, INAFM1, RASA4B, USP5, SMIM29, RPL23, CDC42EP4, HNRNPAB, GUSB, MSH6, HAPLN3, DOK7, DRAXIN, DDIT3, TNK2, ECPAS, TOP3B, ZFR, CDK14, PSMB10, RPL5, CYSRT1, TTYH3, RPL9, DNPEP,
TSPAN3, STARD7, MTCL2, NANS, STX5, TP53I11, DDIT4, TMED9, SDK2, PCNA, PARP1, SAC3D1, MAP4, RPS23, TELO2, RALGDS, GRB10, DDB2, MAMDC4, MCRS1, PFKL, ASMTL, HSPB1, HSPG2, NSUN2,
IER5, BTK, CEP164, DCXR, CD24, SRSF7, MYCBP2, RNPEP, FOXRED1, CHRNA1, UBA7, FKBP15, GBP4, INKA1, RELB, RAPGEFL1, JUN, PATZ1, PIDD1, CAMKK2, SULF2, CPXM1, KIT, MSR1, BAX,
OAS3, SLC6A6, IL4R, BTG1, SNX5, HLA-DOA, EIF1AY, HYOU1, MEX3B, LUZP1, ARRDC2, AMER1, STX4, HERC1, EIF3K, ADPGK, GAK, NOP9, ABCD4, REV3L, BCL6B, IFIT3, HSP90AB1, WDR46, BACE1,
CRTAC1, MDN1, BBC3, WDR43, COBL, LUC7L, FAM53C, ZEB2, HES6, NECTIN2, EIF3F, TCF7L2, ZNF121, IKZF3, HNRNPDL, FASN, XPC, EWSR1, NINJ1, SHMT2, TNFAIP3, GTF3C5, MRPS25, NSD1, ECM1,
RANBP1, ZBTB5, TNFSF9, CYB561A3, MT1X, RIC1, ATP8A1, FAM193B, GLYCTK, TOB1, ZCCHC24, KHNYN, RRP9, KDSR, ST6GALNAC4, HLA-DMA, DNAJA1, RABEPK, RABGGTB, DDX3Y, TERT, CREB3L2, METAP1, CLUH, TUBGCP5,
NAT10, PDIA4, GYG1, NAV1, WIPF1, EIF2B3, CIRBP, ZFHX3, SORL1, PRAG1, OGFOD1, NSUN4, ECI1, ALS2CL, RPL3, C12orf57, TP53BP2, TSPAN14, TXNIP, ACTA2, RPLP2, MYO10, TPI1, RNF103-CHMP3, CUEDC1,
VEGFA, CCL3, SOD2, ATP2A2, NKAIN4, TOMM40, DDN, IQGAP3, TNF, PDLIM1, IRF3, DPP7, RPL10A, ZBTB17, FKRP, CLEC14A, LDLRAD3, DDR1, ZMIZ2, CTBP2, SESN1, POLDIP3, DAGLB, BTBD19, AEN,
COL27A1, ABCB4, AKR1A1, GTPBP1, TCIRG1, SBF1, PEPD, NFIL3, LAMTOR2, YWHAH, TAF7, CTSO, ASL, PRPF19, RPS21, PPP1R12C, LRPPRC, NFKBIE, SPRY2, PXDN, RPL14, ADAMTS7, ALDH1B1, KAZN, CHCHD7,
EGR3, HNRNPL, CCNL2, NELFB, B4GALT2, HIVEP1, HLA-DPA1, SWAP70, SEC31A, LRRC14B, POLGARF, DNTT, DDX39A, GPSM1, DCTPP1

Down-regulated or lower (1635):
GBP5, PXYLP1, TBC1D10C, NETO2, PSRC1, NCEH1, ACSF3, CELSR3, MAP3K21, SLC25A38, SLFN5, C9orf78, TIRAP, CORO1C, AVL9, HOXC13, PTPRC, HLTF, NCS1, PRR23D2, TSLP, TMEM164, ANKEF1, CALB2, CDPF1,
WNK2, SPSB4, TMEM154, UPP1, PHLDB2, SYNJ2, B3GAT1, MAPK14, ATP8B3, CNIH4, F2R, LAX1, CISD3, SH3D19, ANKRD24, MAMLD1, PGK1, SH3RF2, PITX2, AKNA, ST3GAL5, HEBP2, BMP4, HNRNPH3, PROK2,
NEIL3, PIGM, NPAS2, GTF3A, STK24, SMC1B, EPHA1, PBK, GIPR, KLF11, PCDHA6, FUZ, USP14, IFT22, VANGL1, ADGRG3, CARHSP1, GABRB3, THUMPD3, ADAMTS1, DAPK1, CENPI, TM7SF3, RPGR, IQGAP2,
ZNF320, IL2RG, KCNK5, DLX4, CPEB1, DYRK1A, CALU, ELOVL5, CD7, GNPDA1, ZBBX, SOX1, GK5, SMPD1, TMEM97, MMP1, LRRC10B, PIK3R3, MICOS10-NBL1, GRK3, MAP3K15, BLOC1S5, FAM111A, METAP1, LATS1,
DPYSL2, B4GAT1, ATPAF1, KIF18B, LCA5L, ZDHHC23, SBK1, SPC25, NECTIN3, SLAMF6, PMEPA1, PRKCB, GGH, SMARCD3, MAP2K1, GPR153, BEX2, SIRPG, TIGD2, PPP2R5A, ARV1, AP1G1, PPP1R12A, SCD5, MCUR1,
SPATA33, ENOSF1, GSE1, NMRAL1, RIPK3, LMO7, KCNMB1, CENPF, TCF7, ALG8, C1orf21, INSM1, TMBIM6, ADAMTS19, DEF8, IGF2BP1, PCDH10, ZNF365, NEUROG2, C2CD4C, BCHE, CORO1A, IFITM1, OBSCN, CBL,
ITGA6, RAB15, PAX9, SRXN1, ECT2, MAPDA, RUMY4, CDC27, TXNRD1, COL20A1, FHIT, FAM168A, FLT1, TMEM116, CDC20, GJB2, GYPC, EXTL3, SIPA1L1, CCR2, WWC2, IL27RA, PPM1H, CXCR5, SH3PXD2A,
TMPRSS3, ESYT2, TOR1AIP2, ZNF382, BBS2, RAD54L2, SLC35G1, WDR17, WDR1, SEC61A2, LPP, FAM174A, NDST3, MPRIP, CCNB1, NT5E, TRIM41, RAB40B, NECTIN1, MINPP1, QNG1, BMERB1, PRKAG2, LACTB2, LRTM3,
KCNA6, FAM78A, CDS2, ZNF570, DRC9, PLEKHG5, ANKRD44, PLEKHB2, CD226, PTMS, ZEB1, RALGPS1, PTPN3, KCNC3, TRIP12, ASAH1, GLRB, TMSB15C, TCEAL9, EIF1B, PEDS1, RAB37, METTL9, CDKN2D, RHOU,
ITGB2, ADD1, USP32, TM9SF2, MBTPS1, IDS, PDE7A, MPC2, CCR9, ECSCR, VAT1, PARM1, TOX2, CA8, SGO2, XPO7, SLC60A2, LZIC, BCOR, TOP2A, PRR11, RASGRP1, DYNLL1, PPP1R9B, IL1RAP,
RNF227, HOXA6, UNC119B, SLA2, KCP, KRT1, FGD5, PRDM8, ATP6V0A1, ZNF287, CNN2, RNASEH1, VWA5A, PPP2R1B, BORA, MTFR2, TUB, HYDIN, TSPYL5, ARFGEF3, PALM, ARHGEF4, PHF21A, TMCC2, DPF3,
MAP3K5, TPM4, SEMA4D, SPART, ADM2, KCTD11, KRT73, SPON2, KCNQ3, SIPA1L2, LMBRD1, TDRD9, TPX2, CD6, APIP, ZFP82, ZNF714, SAYSD1, YWHAE, GAD1, PRDX5, UBXN2B, TM6SF1, TMEM18, PLXND1,
OTOF, PEX3, EMID1, TSPAN2, ZNF212, TUBB, NF1, VPS29, TMEM237, STAT5B, SCG2, SSBP4, LEF1, ZNF512B, FMN2, PFKFB2, PRSS16, USP7, LRP2, ARHGDIB, TLE3, KANSL1, SLX4, DIAPH1, TOR1AIP1,
SAMD10, EFNA2, ITM2A, RUNDC1, MTRF1, AMPD3, C12orf75, FOXC1, CMPK2, FAM161A, HLCS, PPIE, HINT1, ASF1A, RASA2, SNX3, HOXB13, CCNB3, KIF14, ODF2L, ZDHHC11, NCOA1, ADD3, AGL, SMTNL2,
KIF3A, CCZ1B, PIK3C2B, SH2D1A, SULT1A1, PYGO2, CORO2A, PCNX4, APBB3, TMEM132E, EVPL, CD1B, USF3, GIMAP7, HOXC11, ZBTB14, KCNC1, DNAH17, DMPK, B9D1, AP3B2, ARHGAP27, LSM4, PKIA, CD59,
ZNF322, NDUFS5, FCGBP, CEP70, GLIPR2, CMTM3, PDLIM2, FIGNL2, CFAP36, PRKCA, TMED8, PRR29, SP5, WNK1, GTSE1, BMPR1A, FGR, ETV1, MEIS1, PITPNA, ARHGAP45, PRAME, PPM1E, SMAD6, WIPF2,
HNRNPR, MSN, FOXD1, SPINT2, ARHGEF11, KPNA2, MED12L, GNL1, PDE9A, ZC3H12B, MOCS1, GABARAPL1, PEX2, ICMT, PKNOX1, AHSG, SNX9, TNNT3, CAMK2D, TMCO1, POGK, PRXL2A, RRM2, FSTL1, RCC1L,
PDZK1IP1, NBPF8, NICN1, ZNRF1, USP34, SPATA6, CKAP2, ARHGAP11A, SGO1, KHDRBS3, BEX3, TRAM2, ITK, CYB5D1, GRAP2, DPYS, TDRKH, SMAGP, C2CD5, SERPINB8, NAP1L2, ADCK2, FCGRT, TMC8, ULBP1,
ARID2, AMOTL2, NOL4L, FIG4, PCDHB8, IFT81, RADX, RBBP4, RPS6KA3, ZBTB16, BICC1, POU4F1, GNAO1, GDAP1, ARHGAP30, CARMIL2, LBHD1, SYS1, SH3YL1, PRR33, RETN, UBLCP1, ITPR2, ZXDB, SLC27A2,
PAFAH2, STON2, FKBP1A, RACGAP1, CFB, SUN2, NUB1, TMEM185A, FAM133A, PTPN22, SEL1L3, SLC6A20, ZNF30, CXorf49B, AHNAK, KCNAB2, TUBAL3, PNMA8A, FYCO1, ADA, CALR3, CCDC7, BBS5, RAD51D, MARCKS,
LAPTM4B, ROBO3, USH1G, WSB2, RBMS1, GTSF1, LRP12, RAB33A, MOK, SYPL1, IL9R, FRAS1, FUT4, GLB1L3, PALM2AKAP2, ARL2BP, SACK1D, ARMC9, USB1, GPC1, TEX264, NAXD, SMYD3, ANXA6, TSHR,
CADM2, DGKA, KLF13, SLC4A4, MYO15A, CHCHD6, NBEA, CYP26B1, NBPF1, APBB1, HHIP, CNRIP1, BIVM, TFDP2, WDR35, EIF5A2, LIAT1, SEPSECS, SMURF2, CTSG, C4orf50, PTPN7, EPHB6, LAMB1, AKIRIN1,
PTPRK, CD248, E2F5, HACE1, FOXM1, PINLYP, GLMP, HDAC1, ZNF160, FBLN2, CCSAP, SERINC5, DTD1, SEC22C, DPYD, MTMR2, CHST12, AIG1, ZNF331, FBXO25, HPCAL1, RNF115, NUF2, AADAT, GFRA1,
SHQ1, CSTB, SKA2, SASH3, OSBPL5, SLC7A4, SOAT2, MFF, FERMT2, SEPHS1, PIGH, TSPAN31, VPS26B, CDK1, PEX5L, STAT3, CBX8, MLC1, NLRP1, ATP11B, TSPAN5, CDCA5, OTUD7B, RNF7, RFX8,
ENTPD7, TREML2, RNF166, QPRT, MAP4K2, KBTBD4, TMEM143, IFT43, ZNF496, TCF20, RNF125, BAIAP2, ANKRD13D, RFLNB, TNFRSF8, ZDHHC20, KIF20A, H2BC26, SLC22A5, SPNS3, ABI2, ZIM3, LRRC61, REXO2, SEPTIN6,
KIR3DL2, TMEM167B, HOXD8, PGPEP1, RAPH1, FZR1, TEX19, METTL5, RBMS2, HTATSF1, MSANTD4, JAKMIP1, ACTN1, FCHSD2, DONSON, INA, CXXC4, ZNF652, MAZ, LYSET, SHTN1, SLC22A17, ATXN1, SNX10, ZNF831,
UBN1, MPZL3, PDIK1L, CCDC181, ILDR2, ZFP14, MAT1A, CPPED1, THAP12, TRAF3IP3, ABR, HOXC4, MMS22L, DSG2, POGLUT2, ADORA2B, MYH15, CAMK4, CKS1B, ETV5, ATP10A, TAL1, ATG4A, RUNX1, TNNT1,
MAGEF1, ZNF548, BAHCC1, PECAM1, TK2, RCAN3, RASAL3, HMCES, CLIP3, SELL, ZNF862, ZNF248, ZFC3H1, MYRF, VWDE, SYT5, MGAT4A, PCSK4, HEPN1, ATP2B4, LOC102724023, DFFB, FIRRM, SRD5A3, GRK6,
NKX2-1, CYP2R1, ELAPOR2, ZNF35, ADCYAP1, RNF144A, PLEKHA5, ABITRAM, ZNF518B, BRI3BP, JARID2, LRRC1, CNTLN, ATP6V0E2, EEIG2, AGAP3, TMEM106C, THYN1, BCL9, ARHGEF26, CYTH1, IFT56, THNSL1, MCEMP1, STIL,
ARID5B, TMEM248, CELF1, SFTPA2, NANOS3, SPATA17, ARMC2, PRKACB, HOXD13, LTBP1, ASRGL1, MAT2A, YIPF5, PLEKHA7, BEX5, RIPK4, HMX3, MFN1, PRR36, SMPD3, NHERF1, STT3B, KAZALD1, VAV3, GFPT2,
TMEM109, MFHAS1, KIFC1, C17orf75, FAM171B, MEIS2, NCAPG2, CHPF, PPP1R3B, FAM110C, TSNARE1, CNKSR3, ASB1, GLT8D1, PLEKHA2, WNT5A, ZNF14, ZNF664, GVQW3, CASP2, ZNF107, CD1E, SAMD9, PDGFC, EOMES,
CDC25B, DSTN, TAGAP, LGMN, CCDC120, CKLF, NT5C, STAC, TENT5C, TRAT1, MYCBPAP, PRMT2, GZMA, FNDC10, IL10RA, ATP7B, PAX6, PSD4, RPS6KA2, OGDHL, BMP10, DOCK2, BIN2, GCLC, JADE1,
S100A10, ACTG2, CTSD, CD300A, PTTG1IP, FBXO32, CASKIN1, FIGNL1, PREX2, ZNF512, HES4, BCL7A, LRRN1, CASTOR2, DLGAP5, JRKL, MYO7B, JPH1, SEPTIN3, OXNAD1, AGBL5, FNBP1, SEMA3G, DPP10, HOXB4,
SCAMP4, CLIP4, KIRREL2, MYO7A, MORN1, BUB1, GSPT2, PNMA2, NIF3L1, IFT38, PCLO, TNRC6C, CDKN3, PADI2, AKR1E2, SLC67A2, UXT, PLPP6, NFATC1, TOLLIP, HJURP, KIRREL1, SLC16A9, AURKA, RGCC,
LMO1, ASPH, RNF168, ALG9, RFC4, RAB29, AP1M1, SOX5, ICAM3, NCAM1, HOXA3, GALNT12, IL26, SSH1, RUMY1, LZTFL1, SEMA7A, RTL6, PIGV, CHRNA3, SOX8, ZNF747, LTB, RTN3, IRX3,
ETS1, HOXA13, CD93, PARVG, LGALS9, HEPACAM, TRIP13, DDX25, TSPAN7, SLC26A2, CCDC34, DNAJC28, TCHH, DHRS7, FAM169A, SIRT5, ACAD8, GNG2, SH3TC1, COL15A1, SSBP3, STXBP5, ARSG, NDFIP1, CDCA8,
PVR, MAFB, AXIN2, KATNAL1, VPS45, VAV2, FXYD2, TMEM14A, ETNK2, TNFAIP8, IFNAR2, CRYBG1, CAMK2G, HBS1L, FOXR1, MMADHC, MINDY4, DPY19L2, CHI3L2, NINL, ATM, UBR7, TMEM44, SLC25A27, ENO2,
TJP2, H1-0, RUNX2, DICER1, ZNF431, FN1, RAD21, P2RY8, ZYX, PLCL1, KRTAP5-1, FOCAD, BRME1, AFF2, FMNL1, SLC46A3, RHBDF1, ADAMTSL5, ITPKB, LIFR, USP18, MAPK3, ALDH1A2, CAMSAP3, MIER2,
ZNF503, PLCB2, GOLGA3, YBX2, SHISA3, ACYP1, FYB1, ANKRD11, IAH1, SYNJ1, LRIG2, NRROS, SORT1, KCTD2, NLRC3, CAPZB, CDH2, PROX1, SLC9A5, GOLM2, SIX1, ELMO1, TET1, FAM184A, PELO,
GALNT2, XYLB, C8orf88, CD8A, DERL1, TMEM230, SV2C, TTK, FBXO44, ELL2, ITM2C, DCLRE1A, SLC4A8, LCP2, NUP50, NEXMIF, SELPLG, NEMP1, SATB1, HTRA1, MYB, PSAT1, NCAPG, RNF187, SCN3A,
BMAL2, JAZF1, GALNT11, SPATA20, FCMR, TTC39B, UBASH3B, SMOX, KNL1, LIMS2, TMSB4X, ERCC6L, CDKN2C, GIMAP5, BCL2L1, CD247, RAB39B, HOXB7, SEPTIN9, TRNT1, CD2, SMARCA1, FLRT1, GDF10, ITGA4,
SPNS1, RNF145, DNAH10, CTSW, AKTIP, HEMK2, SQLE, FRRS1, NRP1, UNC5B, ZNHIT3, FBN2, TNFSF8, ARHGEF6, MPZL1, ANXA1, ADORA1, CAMSAP2, BARHL2, HOXB3, GPR65, ANTXR1, SPACA9, C16orf54, OMA1,
LYSMD1, GPR152, INCENP, BATF3, NRXN2, ARID3B, TAB3, SHISA2, HOXA5, GLTP, STIM1, AVPR2, THEMIS, WAPL, CBX1, FAM168B, TMEM67, DTX1, CEP55, MICALL2, ZNF595, C4orf33, MSL3B, SPPL3, GIMAP2,
TTPAL, KCTD7, SLC35A4, CORO1B, SDC3, HS6ST1, KIAA0513, EPHA3, ARHGEF7, GPAT3, LCK, CHST11, RIN3, BAG3, S100PBP, HSDL1, COL7A1, STAU2, B4GALNT1, RAB11FIP4, SUCLG2, NR2F2, RNF32, HCN2, RAC2,
MNX1, NBR1, HDAC4, STOX2, PRKCQ, NDUFAB1, RHOH, CES3, RNASEH2B, ARPC2, HOXA1, PYROXD1, TBX21, ECHDC1, COL16A1, BHLHE23, GXYLT2, JRK, NKX3-2, TPBG, FOXB1, WBP1L, ZSCAN23, RPL39L, GALNT6,
MGAT5, CD3D, LAMP3, DRC4, APPL2, STARD3NL, PHKA1, KCTD9, GSC, POMT1, IFT122, SLC39A9, GGT7, EXT1, ORMDL1, SMIM19, KCMF1, ARG2, HNRNPLL, SAMSN1, CEP126, WAS, TRMT11, KIF16B, PIF1,
TMEM200A, SH3GL3, ACVR2B, TMEM59, PROS1, IL40, LSAMP, CENPN, AKR1C1, CD1D, GALNT18, TLCD5, SEC14L1, ONECUT2, MOB3A, EMILIN1, TARP, PCTP, SLC40A1, ZDBF2, PERM1, STEAP1, PNMA6A, ATP8A2, ZNF217,
OR10T2, TSPYL4, ATG9B, RAP1GAP, FZD6, BIRC5, SELENOP, SPMIP1, PNMA3, DEF6, ANKMY2, RGS14, NAP1L3, SLC35G2, KIF15, SELENOW, MYCN, TMEM272, TRIM4, PSMG3, PRPF38A, CCKBR, ITGAL, IKZF1, GLB1L2,
RASSF3, COTL1, SV2A, CCNF, DYNC2H1, STING1, GFI1, SLC7A1, SEM1, RNF150, HEATR3, KIF18A, NEK2, KLHL27, SOWAHA, KLF12, MOCS2, TVP23C-CDRT4, DNAH14, CPVL, GPR174, S1PR3, AAK1, PLCG1, WNT3,
NSD3, PIK3R5, RUBCN, SLC38A1, ARL4C, ZNF711, TCTN2, SMCO4, AMIGO2, PLEKHH1, FAM124A, SCN8A, WT1, CENPL, CCDC15, TSPAN4, PFN2, GDE1, TBC1D7, POMK, WDR76, CHRNA9, DOCK3, TEX30, C21orf58,
APBA2, NOVA1, CSNK1A1, SFPQ, MPPE1, COX7A2, HMMR, ZBTB9, CEP295, SH3GL2, MBOAT2, HOXA11, ANKRD26, SLC35E1, NEURL1, TOX4, FYN, NEBL, DLX1, DLG5, TCEA2, ENPP4, ASPNAT, ITGAE, GPR34,
TUBA1C, NDN, KREMEN1, CD47, ABLIM1, MTMR12, PLEKHA1, DHX15, CD48, PFKFB3, ORAI1, CYP4V2, CPT1A, FAF1, KIFAP3, FADS2, NAPEPLD, PLK1, SYCP2, USP44, GNPTAB, HP1BP3, RRAGD, LDLRAD4, GPC4,
IGFBP2, RTL8A, FAM78B, TADA3, ACTR3, CAPN5, ZC3HAV1, HSPA4L, LRRC23, EHD3, TCEAL8, HOXC10, ZAP70, DENND1C, EMP3, CD96, GPSM3, EFHC1, ZSCAN20, MCIDAS, RRM1, SNAPC1, KCNK1, BEND6, GDAP2,
APLP1, CEBPA, SMYD4, CHGB, NOTCH3, MFSD6, PSPC1, INSIG1, NUP37, AMZ2, TBC1D2B, H2AZ2, SH3KBP1, DMTF1, PTGDR2, ZNF197, MATCAP2, IFT88, PI16, TRIM69, EXOC4, RNF39, FAIM2, PRIM1, FRMD5,
SPRY4, CENPE, MB21D2, HGSNAT, LPXN, ADA2, TSPAN15, CDHR1, STRN3, PLCH1, PAPSS1, ARHGEF12, FBXO43, NCBP2, CTDSP2, RANBP9, SH3BP5, PIP4K2C, PTDSS1, DCLRE1C, ZNF280B, HUNK, PLXNA1, CDK5R2, TNIK,
STK4, RARRES2, ZNF318, PIP4K2A, NCAPD3, CAND2, FAABTP, FKBP4, VSIR, NDRG2, INPP4A, C6orf89, SCAMP5, MUSK, CERK, MORN4, ZNF589, EVL, SLC22A23, TSHZ3, NKX3-1, SEPTIN1, XRCC2, CKAP2L, ARHGEF3,
WSCD1, NDUFB4, IFT172, DHFR2, ITFG1, NTSR1, HOMER3, SRGAP1, RNF130, VASH1, CASP8, AIF1, MLLT10, CSRNP2, ARHGAP31, RYK, UBE2F, RAB9B, PARN, SKA3, CDCA2, CDV3, GATA3, RGS6, GFPT1,
DAGLA, NUCB2, KBTBD2, HOXA7, SOCS4, RORC, ALS2, DAG1, TMEM219, JAM3, MACF1, AZIN2, GSK3B, FOXJ3, TTC24, MED14, FHL2, IL17RA, CYSTM1, WASF3, ITGA1, UBASH3A, BTBD6, LAIR1, FDPS,
PCGF2, PELI2, SYNGAP1, ZNF521, PLEC, PTP4A2, IQCE, SOAT1, KIF4A, RXRA, UCK2, COL6A1, LIMD1, MPZ, MTURN, ACAP1, SLC45A3, EFCAB14, CDON, SEPTIN7, ARHGAP15, HNRNPA2B1, PVRIG, ZNF610, SLCO3A1,
ALKBH5, CABCOCO1, TRAF5, VKORC1L1, FAM241B, UVSSA, RTKN2, AGBL2, CCNY, ADCY7, ASB2, SCD, TAF5L, GUCY2D, PLEKHG4, TMEM185B, SIX6, CENPA, SERINC3, ATP2C1, KIF21B, MAGED4, POMGNT2, TBC1D31, EML5,
ZIC5, OCIAD2, ZNF462, ERBIN, ACVR1, CSDE1, CELSR1, BEX4, GOLGA4, UNC50, ECH1, ZNF354A, GNG5, CAPN7, NXPE3, CELF2, PITX1, FLNC, CRYBG3, NEK10, PDE6B, HEYL, DGUOK, CD99, ASPM,
USP20, ITGB1, SLC7A5, SKA1, ESYT3, ICA1L, TTC9, PCYOX1, ST3GAL1, SPINK2, IGSF9B, CAMKK1, SHISA7, EPHX2, ANKRD18A, GPSM2, EXOG, RUMY2, ARHGAP19, SLC37A3, SLIT3, DBF4, DOCK5, CLCN3, TEAD1,
ERRFI1, ARHGEF1, ZC3HAV1L, MYO1G, PRDM13, MAGEA4, MVB12B, RESF1, MAP3K9, DNAJC5G, CD1C, HENMT1, TOX, TMEM8B, KCNH2, ACADM, CHPF2, ITPRID2, CCM2, TRO, RFXAP, GSTK1, ZNF624, MLXIPL, TRARG1,
DCAF7, TACC1, ZMYM2, C1orf53, NUP62CL, STMN3, TRPV2, POU2F1, CDK13, TESPA1, FDFT1, HOXC9, FGF11, VAV1, PHC1, GIMAP6, MRGPRF, SUDS3, WDFY3, RBM11, ZFP92, RDM1, ANKRD28, GDF9, RNF19A,
DYNLL2, PLAAT5, SLC12A7, KIFBP, CAPRIN1, CD28, BCL11B, DNAJC15, C20orf204, TIPE1, ANLN, IFI27L1, GRAMD4, BSCL2, MAGEA9B, FAM53B, UNG, NDRG3, ASIC1, SMIM10L1, CACUL1, SGCB, KPNB1, STX2, SCRN1,
MLLT6, RAD54B, ZC2HC1A, NCKAP1, RBMX, TMC6, ERG28, ANAPC11, ZDHHC4, NAB1
